Organism: Homo sapiens
Source: Harmonizome dataset LINCS L1000 CMAP CRISPR Knockout Consensus Signatures
Set type: gene perturbation
Association: gene-gene associations by differential expression of gene A following perturbation of gene B
Measurement: gene expression by L1000 assay

Increased expression (248):
NFKBIE, H1-2, BIRC3, CXCL10, H2AC6, ATF3, PAK1, H2BC5, CPA3, INHBA, VNN1, FXYD2, BAMBI, FYB1, PDZK1IP1, REG1A, GRB7, HSPA6, TNFAIP3, GUCY1A1, F2RL1, CIAO3, SAT1, ASNS, COMP,
UBE2L6, ADD3, TMEM140, VEGFA, CHAC1, RGCC, FGL2, RTP4, CD52, CXCL11, ACOT9, IL7R, PLAU, EVI2A, ISG20, TRIB3, SLC3A1, LTB, YPEL5, SLC7A7, SLC31A2, MARCHF8, PSMB9, PRKACB, FPR3,
EFNA1, SMURF2, CD69, SULT1C2, ACP5, BPGM, MICB, TFDP2, CLEC2B, ARPP19, IL2RG, WARS1, TPSAB1, H2AC8, H2BC9, H2BC12, ESM1, PF4, GALC, RNF5, GBP2, TAP1, TNFSF10, IFIT1, AGTR1,
ZNF165, TAX1BP3, CDKN1A, MMP9, GZMA, OARD1, CEBPG, AREG, DAXX, ALDOB, NCF2, BLVRB, GSTO1, MAP7, CHIC2, BEX4, BEX3, KLF10, GUK1, ENPP4, TLR4, TSPAN1, TP53I3, DDIT3, C1orf54,
JCHAIN, AOC1, TAL1, HLA-DQA1, DIPK1A, SLC44A4, LGALS4, PIK3IP1, VCAM1, CD48, KRT81, GALNT3, CLEC4A, CETN2, PEA15, DYRK3, COL10A1, FIS1, PDCD10, MLF1, NPL, KLHL24, DOCK4, SCO2, DSE,
GPR65, NELFE, MMD, IFI27, GSTM3, TCEAL9, PALLD, RIN2, ZNF267, SLC6A8, HSPA2, PTP4A1, GIMAP4, COX7A2L, WASHC3, H2AC25, CD9, APOL2, SH3TC1, UPP1, OSER1, TMEM176A, MMP10, OGA, ZNHIT1,
SERPINI1, ENTPD1, PLVAP, FGFR3, LGALS2, ADIRF, CXCL9, JUP, DNAJB9, ACOT13, RRAS, IRF1, MECOM, BACH1, CHMP4A, TSC22D1, CXCL3, CYBRD1, HCRT, DAZAP2, FXR1, RAP1B, MAGEA3, CA2, PELI2,
AP2B1, ASPN, TMEM176B, BANK1, JAG1, PSME4, DEPP1, HCP5, CTSZ, RASGRP1, NKX3-1, SERINC5, IFT20, MICA, CLU, RSAD2, CYBB, RPA3, IFIT2, SERPING1, CLMN, TAPBP, SPR, JOSD1, SNX10,
RCAN1, TFEC, RCBTB2, RBM34, TYMP, IKZF1, NAT1, CYTIP, TUBB2A, CPB1, PPBP, GADD45A, E2F3, PLAAT4, NINJ1, RTN1, NQO2, CDC5L, CHPT1, NUDT4, C1GALT1, ARID4B, GARS1, EAPP, YWHAH,
HCK, BTG3, C21orf91, AP3S1, HTATIP2, IDS, CD2, SMG7, OLFML2B, PPP1R11, ARL3, KRT19, IGSF6, IFI44, CLEC7A, GIMAP6, PLA2G7, RGS5, ECI2, MEA1, ATP6V1F, CCNH, FGD6

Decreased expression (250):
ADI1, RPS4Y1, TGFBR3, HOPX, TNC, DNAJA3, KANK1, APOD, NCAM1, GAS1, HPGD, ARID4A, LPCAT1, DHRS2, SRPX, KRT7, ASCL1, FABP7, LCP1, TYRP1, WWTR1, DLK1, SFRP1, GOLGA8A, MYBPC1,
LAMP5, CALML5, MPZL2, PEG3, P4HB, TMEM45A, MOXD1, S100A7, PCNA, PDZRN3, PUF60, RHOBTB3, REV3L, S100A8, DMD, NAV2, CALCA, C7, NEFH, SPINK5, SETBP1, SCRIB, PROM1, SFTPA2, ITM2A,
TFF3, PLK1, SLC6A14, GOLGA8H, WNT5A, SRSF1, PRMT1, PCLAF, C3, AMIGO2, KDM5D, CYB5A, SEMA3C, H2AX, COLEC12, CXCL12, RET, HNRNPA3, GAS2, ZNF589, PLP1, CRABP2, ATP1A2, DCT, TTN,
PPL, S100B, HELLS, LMO3, ZNF512B, OXTR, ZIC1, SUCLG2, CD200, ICMT, MCM4, LRP4, TENT5A, SCD5, RUFY3, LGR5, IRS1, PTBP1, ANXA6, PTCH1, MLPH, DHFR, EMP2, NR2F1, BCHE,
PEBP1, OBSL1, TNNC1, SPRY2, CEACAM5, TMEM255A, DIRAS3, ADGRL2, RBMS1, NID1, LMNB2, CX3CR1, HOXA11, ATP2A2, RELN, MGP, IGFBP5, RBM26, TSPO, CKM, PALMD, DES, SASH1, LUM, YWHAE,
NR2F2, MTHFD1, RNASET2, TFDP1, NCAPD3, CCT5, PRKDC, CYP1A2, TIA1, PCSK1, OPHN1, QPCT, MAN2A1, MB, ARL5A, TFPI, ALDH1A3, SVIL, PNMA2, ATP1A1, DARS1, HS3ST1, BLTP2, MRPL12, MT1M,
MTA1, IPO5, SFTPB, SRM, ESR1, EEF1D, LGALS13, DAPK1, GREB1, AMH, NRCAM, LMNB1, ACTA1, HOXA5, AZGP1, EGR3, KRT2, CRK, ABCA8, CCNL2, BMPR1A, PPARG, RAD21, DAAM1, UBE2S,
GUSBP3, DDX11, LONP2, NKX2-2, CNR1, NRN1, KRT10, TLCD3A, CTPS1, DSP, BST2, NOVA1, NLGN4X, SERPINB4, SNX5, VLDLR, CALR, DCLK1, DDX21, PLCE1, PCP4, ACSL5, TRIP13, BNC2, SCUBE2,
ABCB6, CTSH, MTUS1, HNRNPA2B1, PMP22, HOXB2, FHOD3, TRPS1, TIMP4, SOX11, TNKS, SCG5, INSM1, ISOC1, LTBP2, ELAPOR1, AHCYL1, EXPH5, PRDX2, SOX10, MEIS2, PAXBP1, ADCY9, ACTC1, SERPINF1,
CADM1, SLC5A6, SLN, ACTG2, SLC24A3, SLC35E2B, HSDL2, AGPAT5, FUS, HMG20B, TBC1D4, MELK, ALOX15B, MYOZ2, TUBB2B, OGN, PAPSS2, AKR1C2, LDB3, ENAH, ITGB2, AGT, MSANTD2, CITED2, SERPINB3

Gene set: GJB6
gap junction protein, beta 6, 30kDa. Gap junctions allow the transport of ions and metabolites between the cytoplasm of adjacent cells. They are formed by two hemichannels, made up of six connexin proteins assembled in groups. Each connexin protein has four transmembrane segments, two extracellular loops, a cytoplasmic loop formed between the two inner transmembrane segments, and the N- and C-terminus both being in the cytoplasm. The specificity of the gap junction is determined by which connexin proteins comprise the hemichannel. In the past, connexin protein names were based on their molecular weight, however the new nomenclature uses sequential numbers based on which form (alpha or beta) of the gap junction is present. This gene encodes one of the connexin proteins. Mutations in this gene have been found in some forms of deafness and in some families with hidrotic ectodermal dysplasia. [provided by RefSeq, Jul 2008] (NCBI Entrez Gene Database, 10804)
Link: https://ncbi.nlm.nih.gov/gene/10804
